acacetin-3767
Homo sapiens, Harmonizome dataset CMAP Signatures of Differentially Expressed Genes for Small Molecules

Set type: small molecule perturbation
Association: gene-small molecule associations by differential expression of gene following small molecule perturbation
Measurement: gene expression by microarray

Increased expression (98):
- ABCC3 (ATP binding cassette subfamily C member 3)
- AKR1C1 (aldo-keto reductase family 1 member C1)
- ALDH1L1 (aldehyde dehydrogenase 1 family member L1)
- AMPH (amphiphysin)
- ANGPTL4 (angiopoietin like 4)
- AP2A2 (adaptor related protein complex 2 subunit alpha 2)
- ATP6V0A2 (ATPase H+ transporting V0 subunit a2)
- BBC3 (BCL2 binding component 3)
- BCAP29 (B cell receptor associated protein 29)
- BLZF1 (basic leucine zipper nuclear factor 1)
- C1QTNF3 (C1q and TNF related 3)
- C8B (complement C8 beta chain)
- CASP10 (caspase 10)
- CBFA2T3 (CBFA2/RUNX1 partner transcriptional co-repressor 3)
- CD209 (CD209 molecule)
- CD84 (CD84 molecule)
- CEND1 (cell cycle exit and neuronal differentiation 1)
- CHAT (choline O-acetyltransferase)
- CHRNE (cholinergic receptor nicotinic epsilon subunit)
- CIITA (class II major histocompatibility complex transactivator)
- CREBZF (CREB/ATF bZIP transcription factor)
- CRLF2 (cytokine receptor like factor 2)
- CYP2C9 (cytochrome P450 family 2 subfamily C member 9)
- DPF1 (double PHD fingers 1)
- DRD5 (dopamine receptor D5)
- DYM (dymeclin)
- EGR1 (early growth response 1)
- EPX (eosinophil peroxidase)
- FBXO4 (F-box protein 4)
- FCGR2B (Fc gamma receptor IIb)
- FEZ1 (fasciculation and elongation protein zeta 1)
- FKBP10 (FKBP prolyl isomerase 10)
- FLJ11292
- FOLH1 (folate hydrolase 1)
- FUBP1 (far upstream element binding protein 1)
- GJA9 (gap junction protein alpha 9)
- GPR135 (G protein-coupled receptor 135)
- GTPBP1 (GTP binding protein 1)
- HLA-DOA (major histocompatibility complex, class II, DO alpha)
- HNRNPD (heterogeneous nuclear ribonucleoprotein D)
- IFFO1 (intermediate filament family orphan 1)
- IFNA16 (interferon alpha 16)
- IFT38 (intraflagellar transport 38)
- IGLV4-60 (immunoglobulin lambda variable 4-60)
- INSL4 (insulin like 4)
- KCNN1 (potassium calcium-activated channel subfamily N member 1)
- KIF25 (kinesin family member 25)
- KLK13 (kallikrein related peptidase 13)
- LDLR (low density lipoprotein receptor)
- LINC03124 (long independently transcribed non-coding RNA 3124)
- LOC157562
- LY6G6C (lymphocyte antigen 6 family member G6C)
- MAPK8IP1 (mitogen-activated protein kinase 8 interacting protein 1)
- MFAP3L (microfibril associated protein 3 like)
- MMP17 (matrix metallopeptidase 17)
- MT1F (metallothionein 1F)
- MT1M (metallothionein 1M)
- N4BP2L2 (NEDD4 binding protein 2 like 2)
- NDRG2 (NDRG family member 2)
- NEK9 (NIMA related kinase 9)
- NOTCH3 (notch receptor 3)
- NPM3 (nucleophosmin/nucleoplasmin 3)
- OAS1 (2'-5'-oligoadenylate synthetase 1)
- OXCT2 (3-oxoacid CoA-transferase 2)
- PAQR6 (progestin and adipoQ receptor family member 6)
- PBX2 (PBX homeobox 2)
- PGGHG (protein-glucosylgalactosylhydroxylysine glucosidase)
- PIK3R5 (phosphoinositide-3-kinase regulatory subunit 5)
- PPP4R3A (protein phosphatase 4 regulatory subunit 3A)
- PRDM2 (PR/SET domain 2)
- PRKCI (protein kinase C iota)
- PSMB1 (proteasome 20S subunit beta 1)
- RAB30 (RAB30, member RAS oncogene family)
- RDH5 (retinol dehydrogenase 5)
- RPL10 (ribosomal protein L10)
- RPL31 (ribosomal protein L31)
- RPS4Y1 (ribosomal protein S4 Y-linked 1)
- SENP5 (SUMO specific peptidase 5)
- SH3BP2 (SH3 domain binding protein 2)
- SLC30A1 (solute carrier family 30 member 1)
- SLC4A1 (solute carrier family 4 member 1 (Diego blood group))
- SMPD1 (sphingomyelin phosphodiesterase 1)
- SOX30 (SRY-box transcription factor 30)
- SPTB (spectrin beta, erythrocytic)
- STAT2 (signal transducer and activator of transcription 2)
- SULT1B1 (sulfotransferase family 1B member 1)
- TACC1 (transforming acidic coiled-coil containing protein 1)
- TAPBPL (TAP binding protein like)
- TESC (tescalcin)
- TNPO2 (transportin 2)
- TP53I11 (tumor protein p53 inducible protein 11)
- TRIM3 (tripartite motif containing 3)
- TRMT1 (tRNA methyltransferase 1)
- TSC22D2 (TSC22 domain family member 2)
- ZBTB1 (zinc finger and BTB domain containing 1)
- ZBTB7A (zinc finger and BTB domain containing 7A)
- ZIM2 (zinc finger imprinted 2)
- ZKSCAN1 (zinc finger with KRAB and SCAN domains 1)

Decreased expression (97):
CNTNAP3B TMEM156 TRAIP EPHA4 NUP62CL CCN2 RNF2 KRT37 ZNF701 SRD5A3 CCDC186 TPK1 BMP4 PPP4R3B FGF23 NINL CORO2B PICK1 IFT81 SPTLC3 EAF2 ABL2 HOXA4 ZNF747 ZNF711
DEF6 EN2 HOXC13 CABYR GIT1 CUTC ZNF778 VASP TNFSF9 SLC35H1 NOL12 TSPAN32 NTSR1 KCNJ2 CCNJL CCDC85C PITX2 DDIT3 RUNX1-IT1 HOXA2 CNTLN HAAO WDR62 NT5M SCGB2A2
CPZ ADAP2 SMAD7 GALT DCAF13 HSPA2 PHACTR4 LMBR1L KRT8P12 PLCD1 MCOLN3 H2BC8 OR2F1 TRIM25 EHD3 CDKN1A CRMP1 H1-10 ZNF586 RNF125 ZNF573 ADGRB2 TMC7 HOXA7 CORO1A
ZNF768 SAYSD1 SLC9A2 PLEKHB1 S100A3 POLM DOCK1 MLYCD AGO4 ADAMTS1 PTPRU ARL14 PAQR5 ERF NEO1 MOCS1 H2AJ SCG2 SCEL YPEL1 KDM7A WDR33
